Set: Roxadustat_NCI-H2122
Species: Homo sapiens
Database: Harmonizome dataset Tahoe Therapeutics Tahoe 100M Perturbation Atlas
Description: Roxadustat perturbation in NCI-H2122 cell line (Tahoe Therapeutics)
Set type: drug perturbation
Association: gene-drug perturbation associations by differential expression of gene following drug perturbation
Measurement: gene expression by RNA-seq

Increased expression (100):
- LMO7 (LIM domain 7)
- PTMA (prothymosin alpha)
- RPL23 (ribosomal protein L23)
- EFNA5 (ephrin A5)
- FN1 (fibronectin 1)
- RPL37A (ribosomal protein L37a)
- MUC16 (mucin 16, cell surface associated)
- RPS3 (ribosomal protein S3)
- TCF7L2 (transcription factor 7 like 2)
- MT2A (metallothionein 2A)
- NPM1 (nucleophosmin 1)
- CD55 (CD55 molecule (Cromer blood group))
- PSD3 (pleckstrin and Sec7 domain containing 3)
- BACE2 (beta-secretase 2)
- SEMA4B (semaphorin 4B)
- KANSL1 (KAT8 regulatory NSL complex subunit 1)
- SERPINE1 (serpin family E member 1)
- ELL2 (elongation factor for RNA polymerase II 2)
- RPS12 (ribosomal protein S12)
- MMAB (metabolism of cobalamin associated B)
- ZMYND8 (zinc finger MYND-type containing 8)
- AHNAK (AHNAK nucleoprotein)
- MGAT5 (alpha-1,6-mannosylglycoprotein 6-beta-N-acetylglucosaminyltransferase)
- COPB1 (coat protein complex I subunit beta 1)
- AGAP1 (ArfGAP with GTPase domain, ankyrin repeat and PH domain 1)
- CEACAM5 (CEA cell adhesion molecule 5)
- TIMP3 (TIMP metallopeptidase inhibitor 3)
- MYO6 (myosin VI)
- PCBP2 (poly(rC) binding protein 2)
- PDE10A (phosphodiesterase 10A)
- GPRC5A (G protein-coupled receptor class C group 5 member A)
- CD2AP (CD2 associated protein)
- FNDC3A (fibronectin type III domain containing 3A)
- PTPRM (protein tyrosine phosphatase receptor type M)
- ITPRID2 (ITPR interacting domain containing 2)
- H3-3B (H3.3 histone B)
- RPL35A (ribosomal protein L35a)
- FAT1 (FAT atypical cadherin 1)
- TMSB10 (thymosin beta 10)
- ZNF638 (zinc finger protein 638)
- CDCP1 (CUB domain containing protein 1)
- LOC112694756 (uncharaterized LOC112694756)
- JARID2 (jumonji and AT-rich interaction domain containing 2)
- PUM2 (pumilio RNA binding family member 2)
- BTBD9 (BTB domain containing 9)
- SMC5 (structural maintenance of chromosomes 5)
- RPS20 (ribosomal protein S20)
- FNDC3B (fibronectin type III domain containing 3B)
- PTPN12 (protein tyrosine phosphatase non-receptor type 12)
- RCOR1 (REST corepressor 1)
- MT1X (metallothionein 1X)
- UBE2D3 (ubiquitin conjugating enzyme E2 D3)
- CLTC (clathrin heavy chain)
- RPS16 (ribosomal protein S16)
- NPTN (neuroplastin)
- TPT1 (tumor protein, translationally-controlled 1)
- ACTN4 (actinin alpha 4)
- RPS8 (ribosomal protein S8)
- BCKDHB (branched chain keto acid dehydrogenase E1 subunit beta)
- SMAD3 (SMAD family member 3)
- HNRNPH1 (heterogeneous nuclear ribonucleoprotein H1)
- H1-0 (H1.0 linker histone)
- LOX (lysyl oxidase)
- ZSWIM6 (zinc finger SWIM-type containing 6)
- PPFIBP1 (PPFIB scaffold protein 1)
- FBF1 (Fas binding factor 1)
- GMDS (GDP-mannose 4,6-dehydratase)
- PDE3A (phosphodiesterase 3A)
- CD46 (CD46 molecule)
- WDFY3 (WD repeat and FYVE domain containing 3)
- SLC2A3 (solute carrier family 2 member 3)
- ATF6 (activating transcription factor 6)
- CYP3A5 (cytochrome P450 family 3 subfamily A member 5)
- SIPA1L3 (signal induced proliferation associated 1 like 3)
- DYNC1H1 (dynein cytoplasmic 1 heavy chain 1)
- GCC2 (GRIP and coiled-coil domain containing 2)
- CDK13 (cyclin dependent kinase 13)
- DHRSX (dehydrogenase/reductase X-linked)
- GULP1 (GULP PTB domain containing engulfment adaptor 1)
- MYOF (myoferlin)
- CXCL8 (C-X-C motif chemokine ligand 8)
- RAB7A (RAB7A, member RAS oncogene family)
- PDE4D (phosphodiesterase 4D)
- MAP1B (microtubule associated protein 1B)
- PRKCSH (PRKCSH beta subunit of glucosidase II)
- ATOSA (atos homolog A)
- EML4 (EMAP like 4)
- RPL7A (ribosomal protein L7a)
- ITGA2 (integrin subunit alpha 2)
- KIAA1328 (KIAA1328)
- SOX4 (SRY-box transcription factor 4)
- RYBP (RING1 and YY1 binding protein)
- SPOCK1 (SPARC (osteonectin), cwcv and kazal like domains proteoglycan 1)
- GPCPD1 (glycerophosphocholine phosphodiesterase 1)
- EPHA2 (EPH receptor A2)
- FLNB (filamin B)
- SNX25 (sorting nexin 25)
- SLC7A2 (solute carrier family 7 member 2)
- IGF1R (insulin like growth factor 1 receptor)
- EIF4A2 (eukaryotic translation initiation factor 4A2)

Decreased expression (100):
TXNRD1 SPAG9 LSAMP LAMB3 EGR1 IGF2BP2 CHD1 KYNU PABPC1 ARHGEF12 MAST4 KRT17 ANXA2 BZW1 BRWD1 IFIT2 ZBTB20 RAB10 ADAMTS6 KLHL24 ISG15 GSK3B RICTOR GPC6 CUX1
USP3 STRN3 FMNL2 F3 IFIT3 TM9SF3 SMG1 JUN EXT1 NEDD4L AK1 CYRIB MORF4L2 ZFP36L1 GLS2 ACSL3 ZC3HAV1 PARD3 MAP3K20 SH3D19 PATJ MDM2 WDFY2 SETX SYNE2
ZXDC GATAD2B KTN1 TNPO1 DST EGLN3 DOCK4 EIF3H BAZ2B QKI ADNP AFF1 ZCCHC7 TNFAIP8 RIGI SMYD3 TMOD3 RTN4 UAP1 MYO1E SBF2 SRP54 FRYL NBAS HSPD1
NAMPT HSP90B1 BTG1 ARHGAP21 KMT2C OSBPL8 FOXP1 WAC FTH1 PTPRJ UBR5 BMPR2 RNF145 HP1BP3 TTC17 HS2ST1 ITGB1 TAX1BP1 ADAM9 DNAJC1 TRIO MSN RBMS3 REV3L KDM4C
